# Cysteamine (hydrochloride)_CHP-212

Organism: Homo sapiens
Source: Harmonizome dataset Tahoe Therapeutics Tahoe 100M Perturbation Atlas
Set type: drug perturbation
Association: gene-drug perturbation associations by differential expression of gene following drug perturbation
Measurement: gene expression by RNA-seq

Cysteamine (hydrochloride) perturbation in CHP-212 cell line (Tahoe Therapeutics)

Increased expression (100):
COL1A1, ACTG1, PLAT, GAPDH, RPS6, LGR5, TPT1, TPST1, AKAP12, RPS12, RPL27, ANTXR1, B2M, BPTF, CD55, SLC6A6, MYCN, ARID5B, STAT3, CTNNB1, HSPA8, SIK2, PDE3A, TRIO, RPS2,
EEF2, RPL37A, EGR1, FN1, CEMIP, HLA-A, EIF1, H1-0, RPL19, PITPNC1, RPL23, COL6A1, SLC38A2, RNF213, SH3PXD2B, SET, SRRM2, RPS8, VCL, ANKRD12, BCAS3, SMAD3, GAB2, NPAS2, PCBP3,
PTPRE, COL4A2, NCOR2, BRD2, RPL11, ERC1, ZMIZ1, MEF2D, PSD3, RPL26, KLF6, RPL37, PDE10A, KLHL13, SUPT6H, RPL36A, RPL7A, COL4A1, RASSF8, RUNX1T1, AMOTL1, PLPP1, LIMS1, MT2A, RPL12,
FMN1, MTREX, COL6A2, GPBP1, VMP1, ARHGAP9, PTEN, SSH1, RPS27A, PABPC1, RPL8, HIVEP2, RPL30, NFE2L1, MRTFA, NRIP1, CTSB, AKAP9, SYTL3, TIMP2, CD44, HDAC8, ACTN1, ADAMTS9, NFAT5

Decreased expression (100):
DDX1 IGF2 PTMA KDM3A UBR5 VIM HSP90AB1 HSPA5 RBPJ NPEPPS FAM13A HSP90B1 WDR45B NALF1 CANX NDRG1 COL3A1 HELZ BCAT1 MAP3K2 NAMPT MSI2 NPM1 LSAMP TOP2A
GLG1 DTNA PTK2 TMSB10 AKT3 CTDSPL2 RBMS3 PKM PUM2 CCND1 SLC25A36 USP3 SCG2 ZNF804A PLCB4 UNC5C LCORL CDC27 HILPDA MXI1 MBNL2 ERRFI1 DACH2 WSB1 BNIP3L
NREP PTPN13 AHNAK GATAD2B TMEM131 NCAM2 CDH2 LUC7L3 ST6GALNAC3 SPAG9 RBM39 TRIB2 TAS2R14 HMGB2 TMEM123 KCNIP4 RYBP NPR2 EXT1 ZNF207 FNDC3B PTGES3 ZMYM2 AOPEP PRKCA
SCD PIK3C2G GRB2 KMT2E ZNF292 CUX1 CADM2 LTN1 KLHL24 LRFN5 RPS6KC1 TAF15 IGFBP3 HNRNPU SETD5 CLINT1 TANC2 CDH13 UBA2 ZC3H15 SMG1 MATR3 MDGA2 CCDC47 CNOT2
